Gene list: Map2k3  mouse GSE3530 sample 992
Species: Mus musculus
Database: Enrichr library Gene Perturbations from GEO
Study: GSE3530
Set type: genes differentially expressed after knockdown, knockout, mutation or overexpression of the named gene
Resource: http://www.ncbi.nlm.nih.gov/geo/

Up-regulated or higher (341):
1110002E22Rik 1200015M12Rik 1200016E24RIK 2310022B05Rik 3110040M04Rik 3930401B19Rik Ace Acta1 Actb Actg1 Actr3 Adam9 Ahnak2 Akr1a1 Alpk3 Amfr Ankrd1 Ankrd23 Anxa3 Anxa5 Apoe Arhgdia Arl6ip5 Arln Atp1b1
Axl Bambi Bgn Bhlhe40 Bicc1 Bnip3 C1qa C1qc C3 C4b Calr Ccdc80 Ccl21a Ccn2 Cd34 Cd9 Cebpd Cfh Cfl1 Cfl2 Ciao2b Cilp Cish Clic5 Cltc
Col1a2 Col3a1 Col4a1 Col4a2 Col6a1 Col6a2 Comp Comt Cox6a1 Cp Cpe Cpxm2 Crip1 Crispld2 Cryab Csf1r Csrp3 Cst3 Ctnnb1 Ctsd Ctsz Cyb5a Cyb5r3 Cygb Cytl1
Dcn Dctn2 Des Dkk3 Dpt Dsp Dstn Dynll1 E430024C06RIK Ecm1 Eef1a1 Efhd2 Egr1 Ehd4 Eid1 Eif3a Eif4a1 Emp1 Enah Esr1 F13a1 F2r Fat1 Fau Fbln1
Fbln2 Fgl2 Fhl1 Fibin Flnc Fndc3b Frzb Fstl1 Ftl1 Ftl2-ps Fxyd6 Gabarap Gas5 Gask1b Ghitm Glul Gm10269 Gm10335 Gm11847 Gm12508 Gm13363 Gm5805 Gm6788 Gpi1 Gpx1
Gpx3 Gpx4 Grk5 Grn Gsn Gyg1 H1f2 H2bc13 H3f5 Hexa Hk1 Hnrnpu Hsp90aa1 Hsp90ab1 Hsp90b1 Hspa8 Hspb1 Hspb6 Hspb7 Hspb8 Dap Ifi205 Ifi27l2a Ifitm2 Ifitm3
Igfbp4 Igfbp5 Igfbp6 Igfbp7 Inmt Ipo5 Islr Itgb5 Itgbl1 Itm2c Kif5b Lad1 Lamp2 Lgals1 LHFP LOC100044627 LOC100048552 LOC100503055 LOC630855 Loxl1 Lrp1 Lrrc2 Ltbp2 Ltbp4 Lum
Ly6a Lyz1 Lyz2 Malat1 Maoa Meox1 Mfap5 Mgp Micu2 Mif Mmp2 Morf4l2 Msn Mt2 Mtch1 Mxra8 Myh6 Myh7 Myl1 Myl6 Myom2 Myot Naa50 Naca Ndrg2
Ndrg4 Neat1 Nedd4 Nfe2l1 Nmrk2 Npm1 Nppa Nppb Nrap Nsfl1c Ogn P4hb Pakap Pcolce Pcolce2 Pcyox1 Pdia3 Pdk4 Pdlim5 Perp Pi16 Picalm Pla1a Plpp3 Rbp7
Postn Ppia Ppib Ppm1b Ppp1r3c Prelp Prg4 Prkar1a Pkd2 Prnp Ptma Pmp22 Pygb Rabac1 Rac1 Raph1 Rasl11b Rbp1 Rcan1 Resf1 Rhoa Rhob Rhoc Rnase4 Rpl10
Rpl10a Rpl11 Rpl12 Rpl13 Rpl14 Rpl15 Rpl17-ps10 Rpl17-ps9 Rpl18 Rpl18a Rpl19 Rpl22 Rpl23 Rpl23a Rpl26 Rpl27a Rpl3 Rpl32 Rpl34 Rpl35 Rpl35a Rpl36a Rpl37rt Rpl38 Rpl39
Rpl4 Rpl6 Rpl7 Rpl7a Rpl8 Rplp0 Rplp1 Rplp2 Rps11 Rps15 Rps16-ps2 Rps18-ps6 Rps21 Rps23 Rps24 Rps26 Rps27a Rps28 Rps5 Rps7 Rps8 Rrad Rtn4 S100a11 S100a6
Selenop Selenow Serpina3n Serpinb6a Serpine1 Serpine2 Serpinf1 Serping1 Smpx Sod3 Sparc Sparcl1 Spcs3 Sqstm1 Srp54a Svep1 Svil Synpo2 Synpo2l Tax1bp3 Tgm2 Thbs4 Timp2 Tmbim1 Tmem144
Tmem176b Tmsb4x Tnfrsf12a Tnip1 Tnxb Trp53inp2 Tsc22d3 Tspo Tuba1a Tuba1b Ube2d3 Ubxn1 Vgll2 Vim Wdr1 Xirp1

Down-regulated or lower (259):
Cox7c Rhobtb1 Jph2 Sucla2 Ech1 Hadh Htra1 Gatd3a Srl Hadhb Ndufb2 Ndufa10 Oxct1 Ndufb11 Oat Suclg1 Acat1 Etfb Actc1 Tuba4a Pah Cox5a Ndufs2 Gstp1 Chchd10
Dynll2 Dhrs11 Asb14 Cavin2 Slc25a4 Fh1 Idh2 Ttll1 Myl3 LOC100505088 Coq7 Ndufv1 Ndufa5 Ndufb4 Cox6a2 Fhl2 Cpeb3 Uqcrfs1 Nnt Mpc2 Acads Hspd1 Sdha Bckdhb Atp5f1d
Abcc9 Cpt2 Phyh Gbp10 Ndufa2 Crip2 Alas2 Nudt4 Gstk1 Slc25a20 Mgst3 Cd36 Art3 Unc45b Ptgds Cpt1b Glrx5 Cox7a2 Gm16374 Plin4 Amd1 Cox7a1 Mrpl28 Uqcrc1 Ppip5k2
Etfdh Atp5pb Uqcr11 Zbtb16 Atp5mc3 Pptc7 Gm4076 Mrpl39 Fam174b Ckm Mtfp1 Slc25a3 Ndufab1 Eef1a2 Atp5mf Kcnip2 Atp5f1e Myl7 Ndufb8 Vdac3 Ndufs7 Acaa2 Atp5mc1 Eif1 Asb10
Hjv Bsg Fndc5 Dmpk Trim63 Fabp4 Abracl Fitm2 Egln1 Tacc2 Prdx5 Laptm4b Gm8225 Uqcrb Psap Ndufb10 Hrc Ndufs3 Tmem147 Ndufa13 Atp5f1a Vldlr Aco2 Cav1 Hibadh
Hopx Cyc1 Atp5po Fsd2 Rsph3b Atp2a2 Herpud1 Myl2 Clu Atp5me Ndufb7 Cox4i1 Ndufc1 Tesc Ndufs8 Acadl Saraf Slc25a34 Ndufb9 Cox8b Rcan2 Ldhb Akr1b1 Ndufa3 Vegfb
Dhrs7c Atp5pd Acss1 Hk2 Cycs Rasl10b Corin Ndufa9 Tle5 Tnni3 Ckmt2 Ldha 6720475J19Rik Aldh6a1 Atp5f1b Uba52 Aqp1 Fgf13 Acadm Coxfa4 Ift81 Obscn Pxmp2 Sdhc Slc25a11
Acta2 Cox5b Mb Dgat2 Acadvl Ndufv2 Hadha Mdh2 Tnnt2 Plin5 Ndufa8 Pink1 Bckdha Tcap Gpc1 Coq9 Atp5pf Yipf7 Rpl3l Mylk3 Micos10 Pebp1 Sdhb Hhatl Etfa
Mcrip2 Pfkm Tma7 Acsl1 Atp5mk Asb15 Cox6c Sod2 Alad Ephx2 Ndufv3 Fth1 Uqcrc2 Ano10 Got1 Efnb3 Echs1 Idh3g Eno3 Pkm Oaz1 Ndufs1 Ppm1k Macrod1 Prpf19
Uqcr10 Prkaca Stard7 Pdhb Cox6b1 Ivd Decr1 Vdac1 Rps2 Lpin1 Ryr2 Adgrf5 Ndufs6 Ces1d Eci1 Lpl Ndufa1 Cs Tnnc1 Hbb-b1 Asb2 Coq8a Gm13430 Pygm Pgam2
Tcp11l2 Sord Retreg1 Coq2 Pdk2 Mylk4 2310061I04Rik Apbb1 Cmya5
